# CPC008 HEPG2 6H-ncgc00167094-01-10.0

Organism: Homo sapiens
Source: Enrichr library LINCS L1000 Chem Pert
Set type: genes differentially expressed after treatment with a drug or compound
Resource: https://clue.io/

Up-regulated or higher (63):
ACSBG1, AHR, CYP51A1, CACNG4, ESR1, EHMT1, C1QA, HOMER2, ASIC2, CDC14B, SLC29A1, NTRK2, ARHGEF3, APOE, LEPR, ATP11A, DPM2, CARMIL1, CTRB2, CDH3, DHRS9, SLC5A6, SKIC2, DICER1, DNAJB4,
ADCYAP1, SPAG7, CFH, H2BC21, DKK3, BCLAF1, MVB12B, DERA, CEP85, AKIRIN2-AS1, MELK, SLC38A6, DNAH3, HLF, IER3IP1, ADH5, AP1M2, ENPP1, REEP5, ZNF443, SH3BP5, PEA15, BLVRB, CDK17, CCL5,
HLTF, CDC40, JPT2, HNRNPH2, CCR9, KIF5C, LAP3, PPIL2, AKR1A1, CACNG5, CHD8, HEBP1, UTP14A

Down-regulated or lower (28):
- ILK (integrin linked kinase)
- EIF1 (eukaryotic translation initiation factor 1)
- PTPN12 (protein tyrosine phosphatase non-receptor type 12)
- TMCO1 (transmembrane and coiled-coil domains 1)
- NRF1 (nuclear respiratory factor 1)
- FBLN1 (fibulin 1)
- AGGF1 (angiogenic factor with G-patch and FHA domains 1)
- ADRB3 (adrenoceptor beta 3)
- CIAPIN1 (cytokine induced apoptosis inhibitor 1)
- GATA3 (GATA binding protein 3)
- ARHGAP26 (Rho GTPase activating protein 26)
- DOCK9 (dedicator of cytokinesis 9)
- ZNF451 (zinc finger protein 451)
- CCL8 (C-C motif chemokine ligand 8)
- NRIP3 (nuclear receptor interacting protein 3)
- TIPARP (TCDD inducible poly(ADP-ribose) polymerase)
- ADSS2 (adenylosuccinate synthase 2)
- PEX11A (peroxisomal biogenesis factor 11 alpha)
- NCK2 (NCK adaptor protein 2)
- ICAM3 (intercellular adhesion molecule 3)
- IL6ST (interleukin 6 cytokine family signal transducer)
- CCL22 (C-C motif chemokine ligand 22)
- GBE1 (1,4-alpha-glucan branching enzyme 1)
- BLMH (bleomycin hydrolase)
- FGF14 (fibroblast growth factor 14)
- FGA (fibrinogen alpha chain)
- IPO13 (importin 13)
- TRPM3 (transient receptor potential cation channel subfamily M member 3)
